# Genes Down-Regulated In R6/1 HD Mice PMID30811995

Organism: Homo sapiens
Source: Enrichr library HDSigDB Human 2021
Set type: gene signatures collected for Huntington's disease research
Resource: https://www.hdinhd.org/

Genes (1079):
COL14A1 BAZ1A CALM1 SMG5 RNF150 DGKI IL10RA RAMP1 PLCB1 OR2Y1 ADCY5 PDE10A TMEM114 INPP5J VTI1B N4BP3 NEDD9 CIART SOWAHA TAFA1 PLCH2 GSG1L DPM3 LRATD2 TAF10
HAS3 RYR3 PTPN5 AKAP5 AJAP1 TC2N SPATA21 SNN HES1 GPR153 MCHR1 OIP5 RAB15 SORCS2 LYPD6B CYTIP RASGEF1C HLA-DRB3 NOXRED1 GPR12 MAL2 ANKRD63 KIF27 PTPRK GRIK2
ITPKA TBC1D4 ADGRF4 DECR2 IPPK HLF BRINP2 KLF10 SMARCD3 LZTS3 CPNE4 GRIN2A NDFIP2 SLC8A2 FXYD1 GCAT CABP7 PRSS23 RARRES2 STK32A ACY1 TMEM52 CCDC187 STPG2 SERPINH1
HRH3 COX6A2 SKIL SNTG2 ADCY9 BAIAP2 IL20RA L3MBTL4 CHIA CIAO3 CLEC18C DNAI4 HLA-DRB1 LRRC10B GRAP2 OPN3 ASB2 DRAM1 CA12 TACC1 ZNF91 NUP35 ZDHHC15 MBTPS1 PTCD1
ANKRD33B IGF1 SLC9A5 HINT2 CDCP1 CCDC3 STAC3 TNFRSF25 SNTB2 TRMT61A RPS6KA5 RYR1 FAM184B UNC13C KITLG IL1RAPL2 SPATA2L KCND2 VWA7 FOXO1 RAB40C DPH1 DOK3 DDB2 SHF
S100PBP ARHGEF39 CRB3 STK26 PDE6H COCH PITPNM2 KCNAB1 PTK2B OXGR1 TBC1D2 CD4 CAMKV GXYLT2 PIWIL2 BBS2 MYH7B CX3CL1 ATP6V1C2 NMNAT3 DLGAP3 SDR9C7 ZNF365 EPOP CKB
KCNA4 TDRD1 KCNH3 RGS2 PRRT3 TMEM132C ODF4 PKHD1 CD59 HTR2A GPR139 ARL4D OBSCN RPS6KA4 CCN2 ADRA1A DDN ETFRF1 YJEFN3 MAS1 GAREM1 ZCWPW1 SMAD3 CEBPA QRFPR
CCDC191 RNF112 TYRO3 OPRK1 TMOD1 FBXL16 COL20A1 PPARG TMEM132D SYT10 RRAGD CALN1 CACNA1E GREM1 KCNA5 MME HPCA CHN1 GLI3 CLEC9A IQUB KDM4B ACKR2 KLHL40 NTRK1
KASH5 SLC25A53 REM2 KCNK4 SNW1 USP2 PLAG1 CCDC28B MYRIP BLVRB JOSD1 VASN IKZF3 CAMKK2 CNR1 FLRT3 BTBD17 SEZ6 DNAH7 PTCH2 SLX4IP ROR1 TPM1 NHP2 PRDM5
KRT18 AGFG2 GABRD WSCD2 DEPTOR HTR4 POFUT4 HRAS LOX KRT9 SYNPO2 ARR3 SLC17A8 EGR3 PMEPA1 DRD5 SSC5D SLC27A3 CABP1 SGK3 COL6A5 ZNF208 GCNT2 KCNS2 SLC24A4
PLCXD1 JAG1 SYT12 EPHX1 RHPN1 NGFR PDPK2P LEPR SLC16A6 EPOR SLC41A1 CACNA2D3 SEC14L1 KCNH4 CCDC88C CACNB3 MAST3 MSMO1 CNTNAP5 DGAT2 SPRY2 TSBP1 PPP1R9B HBEGF FAP
PPP1R2B TRAIP CNTN4 SLCO2A1 NLRP10 OSBP2 LAMA3 BCL11B FANCB TRAT1 KRT222 GRP TRPC6 SYNDIG1L FGGY PTTG1IP2 RGS12 LAMC2 BHLHE40 TTLL11 PLEKHG4 KDM3A KCTD17 DAZ4 PARD6B
RGS7BP MPZL3 NRG4 PGAM2 DNAAF11 CAMK1D PRKG2 TCF7 DNAH1 ISM1 IGFBP3 DACH1 VSTM2B AKT3 TLE2 KCNK2 GADD45G EVA1A SYT2 PPP1R3C PSTPIP2 ARHGAP10 AK8 TMEM132B CATSPERD
CABLES1 RASL11B DAZL KIT WASF1 STRN RAMP3 ZSWIM6 ADORA2A NGEF CACNG1 SLC22A3 CYP4F11 NXPH1 GNG7 DDX11 MPI VIPR1 MCEE GBX1 RPL9 CLEC12A NR1H4 RBP4 SH3BGRL2
CLSTN2 PHEX RNF144A ZNF3 MTTP MOXD1 RTN4RL1 HVCN1 CORO2B KREMEN1 LYNX1-SLURP2 ADAM12 SHISA9 CHID1 WNK4 NETO2 ZCCHC4 RHOBTB2 ARPP19 ECEL1 TMEM14A PPP1R2P1 GLCE MGAT4B SCRT2
RNF207 NPAS2 BSPH1 EXTL1 CDHR1 LRRK2 NIP7 INF2 RAP1GAP2 HS3ST4 SGK1 FRAT2 IL33 EZH2 MCTS1 KLF16 KCNQ5 SEMA5B EPHX2 STK39 CNTNAP3B CACNB2 BNIP3 CORO2A NOD2
BLOC1S1 AREL1 PENK POLN IL2RB KCNQ3 PRKCG CBR3 SLC4A11 RAB40AL CD55 EFNA3 ST6GAL2 SCN2B TTPA STMN4 PPP1CA RNF166 AOAH KALRN SBSPON EGR2 CHRDL1 GSTM5 SLC9A2
IVD AIFM3 OACYLP ZBTB8A LDLR ARHGAP18 PLB1 NTRK3 KCNN1 RXRG AVPI1 DCLK3 PKHD1L1 ODAD3 HRK FADS1 HOMER1 RGS4 TPST1 TMPRSS6 CFAP74 ZNF107 SELENOV TMEM44 RGS11
INSL5 ZDHHC12 BNIPL WIPF3 RASGRP1 LRTM2 PLPPR1 TPBG CNKSR2 RCN1 SPOCK3 ZBTB18 ANO3 CYLD PPP2R2A PRMT8 COL4A4 NPTX2 RASL10A FST ACE NECAB2 SORBS2 ADAM8 AMY1B
IMMP2L ASPHD2 DUSP19 CYP27B1 ABLIM2 TMEM200B ZNF136 AKT2 INSRR CAMK1G MEGF11 FBXL21P CROCC GDPD5 PLEKHA5 SSTR5 DNHD1 DDX12P PTTG1IP DUSP14 SLC25A25 KCNJ4 CAMK2B GPM6B SRP54
CYP4F12 PWWP2B CRABP2 CDKL5 PRIMA1 MYOM3 SAMD1 SERPINA9 TESC KYAT3 RYR2 IGSF9 ARSG RIPOR1 OSBPL8 SP110 TMEM158 KIAA1549L FNDC9 FBLIM1 PHACTR1 LAMB3 IFI27 AMZ1 SMIM35
PPIL6 DGUOK ST8SIA3 SLC37A4 TGFBR3L PPP3R1 SHCBP1L RSPO1 IMPG1 WNT8B GRIN2C LYNX1 DSG1 HTR1B PELI2 INSYN1 GPRIN3 BMPER DGKB SLC39A5 CNTN5 ANGPTL2 LMO2 DDX11L8 SYNE4
PDYN DNAJC8 SULF1 RASGEF1A GPX6 ATP1A1 GNB5 PPP1R16B CCDC78 TBC1D10C MMP17 ADAMTS3 PORCN XRRA1 MDH1B PDE7B PERP TLCD3A PLK5 LRRC7 MCF2L NEU2 CCDC42 LIPG FAM78A
STC1 SPINT1 PTHLH ME2 SEMA7A SCUBE3 RGS9 CAMKK1 AHCY ARHGEF33 SPATA13 DGAT2L6 CTXN1 TRAPPC6A NREP ASIC4 INKA2 SH2D5 ATP2B1 DNASE1L2 RAI14 ABCC12 LIMD2 FJX1 BMP2
GRM3 GUCY2C CCL25 PRADC1 FFAR3 DOK4 RBP1 ACVR1C CAMK4 IFI27L1 KLHL2 YPEL2 ARC PRKCB C1QTNF12 H2AC20 SYNPR MEI1 ZFPM1 SLA2 PITPNM3 VIP OTULINL UVSSA CDH9
PER3 CCM2 BMP7 KLK6 PM20D1 EIF4EBP1 ELAPOR1 CREG2 SMIM41 KCNS1 RASGRP2 DDAH2 PHYHIP ZNF333 ACTA1 ACTN2 RIMS1 ENHO DCLK1 TMPRSS9 ADGRB2 NEDD4L ALOX12B COQ10B SSBP4
LIN7B STARD10 DPY19L3 GPR3 KCNJ2 OR4E1 SERPINF1 PPP4R4 RAB40B FAM43A CHRM4 JSRP1 NOS1 KCNIP3 NRIP1 RAB37 CLDN1 ARPP21 ABCC8 CHST1 FAM228B SLC4A4 MYO1B SRPX LDLRAD4
EFHC1 SORCS3 NIN CHAT MYO7B MXD1 FLNA PLP1 AMY1C ZNF878 IGFN1 COL6A4P2 ITPR1 GALNT14 SNTN SORT1 CYP4F2 SLC26A7 ELMOD1 KBTBD12 FREM2 SYT14 LRRC32 ADGRF2P DCTPP1
ADORA1 ANGPT2 PCP4 ABHD14A GPR42 ZBTB17 NLRP6 CEP128 PAPLN OPRD1 CFAP300 CRISPLD1 CAP1 ABI3BP CA5B RMND5B MYO5C GMFG ICAM5 MCTP1 CYP2S1 NECAB1 ID4 PKP2 CA2
IQGAP2 CABCOCO1 IL17RC SH3PXD2A CPLX2 KCTD16 GUCA1B IGSF21 WFDC3 CHST15 TLNRD1 TEF HSPB8 CCNA2 CENPW SHB HEY1 NME4 INHBA ATF6 RHBDL3 GPR88 PRODH SLC10A4 IL18
FANCD2 RAB40A PUS7L PDP1 REC8 IFI27L2 CLDN23 GALNT18 TFR2 RASD2 CDK17 LPCAT4 ISOC2 RORC SERPINB1 AMY2B SLC9B2 CACNB1 OTOF AMY1A ADRA2C ANKS1B ANKRD22 GPCPD1 DPP10
FAM117A SBK1 TAS2R4 CCDC62 INSIG1 BORA ISYNA1 CST6 PARS2 VRK1 SBSN BACE2 UPB1 PANTR1 PPP1R2 ZFYVE28 CCNO CRYM PTPN7 P2RX6 TLCD1 OVGP1 CHI3L1 DMKN PLEK2
ARRDC3 MYO5B GRM1 TPST2 CLEC18B TACR3 AGTR1 FDFT1 LRRC61 S100A3 ITGA11 GALNT17 CDH4 KCNA1 MSRA TIAM2 GPR26 SEC14L3 GRIA3 HPN CFAP57 TRANK1 TRPC3 IER5 MYO1A
ZNF180 WNT7A BCR DRD2 IER5L BRMS1 DPP4 SOWAHB GRM4 DIRAS2 RFLNB TTLL3 PPP1R1A TOP1MT XKRX GASK1B ADAMTS2 RASL10B TUBA4A RSPH10B2 CFAP92 DRD1 MYBPC3 NPY2R SMPD3
IVNS1ABP HLA-DMA DGLUCY RFC5 NEK2 ATP2B2 SLC5A7 CA11 AOC2 SIVA1 PRKCH PNPLA1 ADRA2B FAM163B SPMAP2 RERG SLC7A4 SLC26A5 ERC2 STRA6LP PDE1C SLC24A2 GPR158 SV2C CDH13
DDIT4L GPR6 HEBP1 SYT9 TEX13B TMEM116 SBK3 ATXN1 DUSP18 HLA-DRB5 CGNL1 ANXA10 CRACDL NR1D1 DSP NRTN CYB5R5 FIBCD1 FHIP1A KCNJ12 GIPC2 TOMM70 CDK5RAP3 CDC42EP3 SOHLH1
SLC47A1 CARTPT RASSF7 PSD TRIB3 SIPA1L1 RPH3A SRGAP1 NNAT KCNH1 DIO2 CPQ SHKBP1 COLEC11 PRKD1 TNNT1 WDR54 KLHDC7A ROBO3 CFAP47 GABRA6 SEC14L2 CASQ2 MRPL41 SOCS2
CLEC18A IDO1 ZNF99 PLK2 STRIP2 FHIT FGF3 TMEM143 DAZ2 DBP GPR83 SCRN3 REEP1 PPP1R9A ABHD2 KLF9 ZMAT4 ANKRD35 PER1 SCN4B ST8SIA2 CLCN1 MEAK7 NPAS4 DRC12
AMY2A ZNF729 TNFRSF4 METRN KCNS3 CD302 TMEM132A ARG2 SHISA2 PCSK2 GPAT2 GPR155 COL6A4P1 ALCAM THSD4 CNTNAP1 B4GALT2 DLX6-AS1 NAB2 JPH4 TACR1 EGR1 PGBD5 RGCC PSRC1
GSTM1 MGLL RAP1GAP KCNK13 MYO3B FAM131B GDNF FRAT1 DAZ3 SH3RF2 PDPK1 UBE2G2 FOXO6 NRP1 TBC1D8 RIN1 KCNIP2 PDE1B IGFBP4 MAFA DUSP6 DAZ1 KCNJ18 KCNV1 GRM5
PIK3C2B COL19A1 ANO2 SEPTIN5 ITGA9 ID2 CLSPN PRRT4 LINGO3 CPNE9 ITGA5 RGS14 TDRP PXDN CACNG4 SYCP2 RGS10 CHRM5 CNTNAP3C MYT1L BANK1 ARID3B FSTL4 NT5E S100A10
FAT2 MAPK4 SACK1D KATNAL2 AOX3P SPTBN2 RBFOX1 CLMP RSPH10B RARB PDZD2 LRRC20 C8orf44-SGK3 MORC2 FZD7 CNTNAP3 ENTPD1 DGKZ KCNIP1 CLEC1B JCAD PARP3 LARS2 FBLN5 VAT1L
PLEKHD1 RILP LRRC1 TEAD1 CYP4F3 SLMAP MRC1 SDCBP2 PRCD KIF5C DHCR24 THEM6 NAPB INSL6 FREM3 TLL1 DHRS3 HLA-DRB4 SLC47A2 CDC25B POSTN NAIP TMEM97 KAZN PPP1R1B
CAMK2N1 PCSK9 PPP3CA LDHD

Study: PMID:30811995
